# CPC002 HA1E 6H-mefenamic acid-10.0

Organism: Homo sapiens
Source: Enrichr library LINCS L1000 Chem Pert
Set type: genes differentially expressed after treatment with a drug or compound
Resource: https://clue.io/

Up-regulated or higher (33):
DDX17, EHMT1, ADAM28, ARHGEF6, KIAA0753, DRAM1, DNAH17, TNFRSF4, EHD2, ASIC2, ZSWIM1, COL1A2, ASGR2, ZSCAN5A, AGRN, AP2S1, HTR3A, COL8A1, DOCK9, DHRS2, NUBP2, PPP1R17, CRB1, ETHE1, CUL4A,
COL14A1, DIAPH1, CCL5, CDK1, CYP2E1, HLA-DOA, CUL5, GNG11

Down-regulated or lower (52):
- ABCF3 (ATP binding cassette subfamily F member 3)
- ADARB1 (adenosine deaminase RNA specific B1)
- ADCK2 (aarF domain containing kinase 2)
- ADRA1A (adrenoceptor alpha 1A)
- ANKRD12 (ankyrin repeat domain 12)
- APOE (apolipoprotein E)
- ARHGAP25 (Rho GTPase activating protein 25)
- ASAH1 (N-acylsphingosine amidohydrolase 1)
- ATP8B2 (ATPase phospholipid transporting 8B2)
- AVIL (advillin)
- C6orf62 (chromosome 6 open reading frame 62)
- CASKIN2 (CASK interacting protein 2)
- CDC14B (cell division cycle 14B)
- CHAC1 (ChaC glutathione specific gamma-glutamylcyclotransferase 1)
- COPS8 (COP9 signalosome subunit 8)
- DDX31 (DEAD-box helicase 31)
- DOCK6 (dedicator of cytokinesis 6)
- DPT (dermatopontin)
- DSG2 (desmoglein 2)
- DYNLT3 (dynein light chain Tctex-type 3)
- DYRK2 (dual specificity tyrosine phosphorylation regulated kinase 2)
- EML2 (EMAP like 2)
- ENPP1 (ectonucleotide pyrophosphatase/phosphodiesterase 1)
- EP300 (EP300 lysine acetyltransferase)
- EP400 (E1A binding protein p400)
- FAM234B (family with sequence similarity 234 member B)
- FASTKD1 (FASTK mitochondrial RNA regulator 1)
- FGFR2 (fibroblast growth factor receptor 2)
- GNA15 (G protein subunit alpha 15)
- IDH3G (isocitrate dehydrogenase (NAD(+)) 3 non-catalytic subunit gamma)
- IL16 (interleukin 16)
- ITGB1BP1 (integrin subunit beta 1 binding protein 1)
- KCND3 (potassium voltage-gated channel subfamily D member 3)
- KDM4B (lysine demethylase 4B)
- LILRB3 (leukocyte immunoglobulin like receptor B3)
- LMX1B (LIM homeobox transcription factor 1 beta)
- MFNG (MFNG O-fucosylpeptide 3-beta-N-acetylglucosaminyltransferase)
- MIS18A (MIS18 kinetochore protein A)
- MOCS2 (molybdenum cofactor synthesis 2)
- MVB12B (multivesicular body subunit 12B)
- OSGIN1 (oxidative stress induced growth inhibitor 1)
- PGGT1B (protein geranylgeranyltransferase type I subunit beta)
- PHC1 (polyhomeotic homolog 1)
- PIP4K2A (phosphatidylinositol-5-phosphate 4-kinase type 2 alpha)
- PPP1CA (protein phosphatase 1 catalytic subunit alpha)
- PPWD1 (peptidylprolyl isomerase domain and WD repeat containing 1)
- PSMD4 (proteasome 26S subunit ubiquitin receptor, non-ATPase 4)
- RALGDS (ral guanine nucleotide dissociation stimulator)
- TADA3 (transcriptional adaptor 3)
- TMEM230 (transmembrane protein 230)
- TRAM2 (translocation associated membrane protein 2)
- YRDC (yrdC N6-threonylcarbamoyltransferase domain containing)
